# DPP3 OE human GSE6451 sample 677

Organism: Homo sapiens
Source: Enrichr library Gene Perturbations from GEO
Set type: genes differentially expressed after knockdown, knockout, mutation or overexpression of the named gene
Resource: http://www.ncbi.nlm.nih.gov/geo/

Up-regulated or higher (332):
NOP53, RAB5IF, NDUFB2, PSMD11, FTL, EIF4A2, PTMAP5, TWIST1, TATDN1, TOMM6, RAC1, UBL5, CDC123, BEX3, GCH1, BLCAP, PRDX1, EIF2S2, FOXD1, RPL15, ID1, HK1, EIF3L, HSPB1, MCUR1,
YWHAG, TOMM5, PFDN5, MRPL27, RPS27L, LTA4H, DDX39A, NOP10, GABARAP, HIF1A, MRPS21, TUBG1, UFC1, SNRPD2, ATP5MG, SHD, SNHG6, SNRPF, TOMM20, UQCRH, RPN1, GAR1, ELOC, MARCKSL1, TMEM181,
MRFAP1, GTF2IP1, C1orf198, FTH1, CLNS1A, RPL24, RPS19, NGRN, RPS16, SOD1, RPL31, RAB6C, RPL18AP3, TMA7, RPS14P3, PSMB6, STMN2, CDIPT, FBL, EEF1B2, LSM7, SERF2, NDUFB5, GNG5, COX7C,
EIF6, SNRPG, MMADHC, DYNLT1, PRR13, RPL4, SEM1, EIF4A3, COX7B, RPS23, MRPL10, ANP32B, MRPS28, PIH1D1, CRMP1, MAEA, SRSF3, TMEM230, CHN1, FAM32A, RPS17, ISCU, ETFA, RPS21, WAC-AS1,
RPL28, FABP5, POLR2F, RAN, PSMB3, SELENOF, MORF4, MT-ND4, ASF1A, AUP1, PSMB4, PRC1, RPL23, CCDC47, PNN, INA, EXOSC8, SAP18, NOP58, RPL8, AHSA1, TIMMDC1, RPS24, LMNB1, BEX1,
KCTD12, HNRNPM, ADSL, RPN2, HAND2-AS1, CHCHD1, PRTFDC1, FOLR1, MAB21L1, YEATS4, ANXA2, PSMA7, CHRNA3, ALDOA, SMN2, NDUFAB1, ID3, FAU, RPL21, CD24, MT-ND3, SRP14, GCLM, PSMA1, ALYREF,
RPS20, EIF3E, LAMTOR1, DBI, TMEM14B, COX6C, SLIRP, GGCT, C12orf57, TRIAP1, WDR82, SEC31B, KCTD3, CWC15, RABGGTB, HSPE1, NSA2, RPSA, ANAPC11, CEBPZ, PSMB7, METTL5, EIF3H, RPL17, RACK1,
KRTCAP2, PTRHD1, RPS6, BOLA2, SEC61B, UNG, ATP5F1A, PMAIP1, COX6B1, TOMM7, APEX1, RPL13A, HNRNPAB, PSMB5, DUT, ATP5MK, MPHOSPH10, PSMA4, MT-CO2, MRPS23, EIF4H, RPL13AP6, NME1-NME2, ZNHIT1, ATP5F1B,
EBPL, SF3B6, COPS3, MFAP4, PSMC1, NELFE, COX8A, DCAF6, CALM1, RPL11, RPS15, RPL27A, TMSB4X, RPL9, RCN2, LAP3, BEX2, UCHL1, ATP5PF, SNRPD3, PAPSS1, MRPL15, PSMD4, DCTN6, PTRH2,
UHRF1, MT-ND2, GTF3C6, SMIM26, FTH1P5, RPL26L1, ILF2, RPL36AL, PHOX2B, SLC25A6, BAX, FANCL, KIF5C, ATP5ME, HNRNPDL, CAP1, ATP5F1E, SNRPE, MT-CO1, RTN1, C1QBP, COX17, MZT2A, UQCR10, RPS12,
TALDO1, CCT3, NOL11, SNRPD1, ATP5PO, SEC13, MORF4L1, MALAT1, GNB1, RPL10A, NDUFB8, SF3B5, SMC3, CIAO2B, PRDX5, DHX15, NDUFS5, UTP3, RPL12, SMAD9, RPS15A, ATXN10, GADD45A, TXNRD1, NQO1,
RPS3, STRAP, CKS1B, PET100, MT-ATP6, VIM, RPS7, PSMC5, FAM53C, SSBP1, OLFM1, PPIB, CBR1, TXN, HINT1, EIF3G, RPS9, RALGDS, H3-3B, IDI1, RPL37, CCT5, PTTG1IP, GAL, GLRX5,
UBB, POLR2G, EMG1, MRPL58, CHGA, U2AF1, NDUFA1, NDUFB11, RPS5, CBX3, UBC, CHMP2A, CENPW, EMC4, POLD2, GABARAPL2, CUTA, SATB1, PRPH, ZNF286B, UBA2, MGME1, SRSF2, RPL38, HOXC4,
RPL34, SRSF1, TOP1, HNRNPA3, GNL3, LAMTOR5, BZW2

Down-regulated or lower (268):
ACADM, ACTG1, ANKRD13B, ANP32A, ARF4, ARHGDIA, ARPC3, ARPP19, ATF4, ATN1, ATP1A3, ATP1B1, ATP5MF, ATP5MJ, ATP5PD, ATXN2L, BAZ1A, BCAT1, BOLA3, BSG, BTF3, C12orf75, CALM2, CALR, CAPZA1,
CBX5, CCNB1, CCND1, CCT2, CCT6A, CDK2AP1, CDK4, CDKN1B, CENPK, CFL1, CHCHD2, CNIH1, CNN3, CNRIP1, COLCA1, COX5A, COX7A2, COXFA4, CS, CSDE1, CTXN1, CYCS, CYP51A1, DARS1, DBF4,
DDX1, DDX39B, DDX5, DEK, DHCR24, DHFR, DHX9, DPM1, DPYSL2, DYNLL1, EEF1A1, EEF1G, EEF2, EFTUD2, EID1, EIF4A1, EIF4G2, ENO1, ERH, FADS1, FKBP3, FKBP4, FSCN1, GAPDH, GARS1,
GLO1, GMNN, GSTP1, GTF2I, H2AZ1, H3P6, HMGA1, HMGN1, HMGN2, HMGN3, HNRNPA1, HNRNPC, HNRNPH1, HNRNPK, HSP90AA1, HSP90AB1, HSPA8, HSPD1, HSPH1, IGF2BP1, IGFBP2, IGFBP4, IGFBP5, INSM1, ITM2B,
JPT1, KDELR2, KGD4, KLHDC3, KPNA2, KPNB1, LAPTM4B, LBR, LDHA, LDHB, LIMD2, LOC728825, LSM4, MAB21L2, MAD2L1, MAP1B, MARCKS, MAZ, MCM3, MDK, MIF, MIR1244-3, MLLT11, MRPL12, MRPL3,
MRPL33, MYCN, MYL6B, NACA, NAP1L1, NARS1, NDUFA3, NDUFB1, NDUFB9, NEDD8, NEUROD1, NHP2, NME1, NME4, NME7, NONO, NOP56, NUDT21, NUF2, OAZ1, ODC1, OPHN1, PA2G4, PABPC1, PABPC3,
PCLAF, PCNA, PDAP1, PEBP1, PFN1, PGAM1, PHB2, PKM, PNO1, POMP, PPA1, PPIA, PPIF, PPP1R14A, PRKAR1A, PRSS12, PSAT1, PSMA6, PSMC6, PSME3, PTBP2, PTGES3, PTMA, PTMS, PTOV1,
RAC3, RACGAP1, RAI14, RPL23A, RPL26, RPL27, RPL29, RPL30, RPL32, RPL36, RPL37A, RPL39, RPL41, RPL5, RPL6, RPL7A, RPL7L1, RPLP0, RPLP0P6, RPLP1, RPS11, RPS13, RPS18, RPS25, RPS26,
RPS27, RPS27A, RPS29, RPS3A, RPS8, RRM1, SCD, SCG3, SEC61G, SERBP1, SERINC1, SETP4, SIGMAR1, SINHCAF, SKA2, SLC25A39, SMARCC1, SMC4, SNHG16, SRP72, SRP9, SRSF9, SSBP3, SSR4, SSRP1,
STIP1, SUCLA2, SUMO1, SUMO2, SUMO4, SUPT16H, SYT1, TBCA, THAP9-AS1, TMED2, TMPO, TMSB15A, TOP2A, TOP2B, TPI1, TPM4, TPT1, TRIM28, TRMT112, TRMT5, TSPYL1, TUBA1A, TUBA1B, TUBA1C, TUBB,
TUBB2A, TUBB3, TUBB4B, TYMS, UBE2S, UBQLN2, UQCRC1, USP11, VDAC1, VPS25, WASF1, WBP11, XPOT, YBX1, YWHAE, YWHAZ, ZNF146, ZNF423

Study: GSE6451
